LJP006 HT29 24H-AZD-7762-1.11
Homo sapiens, Enrichr library LINCS L1000 Chem Pert

Set type: genes differentially expressed after treatment with a drug or compound
Resource: https://clue.io/

Up-regulated or higher (59):
NDC80 C14orf132 FOXO4 IL32 RNASE1 BST2 PRG2 ISG15 AURKA APOD CALM1 CENPE FNBP1 SPINK1 INAVA SFTPC TUBA1A BEX3 MTSS1 ZDHHC11 MS4A3 TPSAB1 HDAC6 IFI27 VAT1
TPSB2 YKT6 MCCC1 AKR1C1 MAVS COL4A5 H2BC12L FGF9 SERPINA1 PIGB AKR1C2 TAX1BP3 TGFBR3 KIF20A CELF2 AQP3 ADA ANPEP PLK1 TENT5A KCNJ15 SULT1A1 GSTA1 CLEC3B IMPA2
TARP SULT1A2 HTATIP2 FOLR1 HMMR ANXA6 OAZ2 STXBP2 AOC1

Down-regulated or lower (76):
ABCG2, AIM2, AREG, BHLHE41, C1QBP, CD200, CDC25A, CDH11, CEMIP, CHST15, COL11A1, COL14A1, COL1A1, COL5A1, CXCL11, DTL, DUSP6, EFNB2, EIF5A, ELK3, EREG, EXOSC4, FABP5, FOSL1, GDF15,
GLS, GUCY1A1, HBB, ITPR1, KLK6, LEF1, LRRC17, MCM2, MCM5, MME, MMP12, MS4A1, MSH6, MYC, MYLK, NAV3, NME1, NOLC1, NXT1, PALLD, PCNA, PDLIM5, PHLDA1, PLAT, PLBD1,
POLE2, PPP1R3C, PSD3, RGS2, RGS4, RGS5, RIOX2, RRM2, S100A7, SLC30A1, SLC5A3, SLC5A6, SLCO1B3, SLCO4A1, SMAD1, SPRR3, STC1, STEAP1, SULF1, TBC1D9, TFRC, TGM2, TM4SF1, TPD52L1, TSC22D2,
VSNL1
